# CPC009 PC3 24H-BRD-K88832793-10.0

Organism: Homo sapiens
Source: Enrichr library LINCS L1000 Chem Pert
Set type: genes differentially expressed after treatment with a drug or compound
Resource: https://clue.io/

Up-regulated or higher (25):
- ADCY9 (adenylate cyclase 9)
- AP1M2 (adaptor related protein complex 1 subunit mu 2)
- APEH (acylaminoacyl-peptide hydrolase)
- ATG9A (autophagy related 9A)
- C1QA (complement C1q A chain)
- CAPN10 (calpain 10)
- COLGALT2 (collagen beta(1-O)galactosyltransferase 2)
- CREB3L1 (cAMP responsive element binding protein 3 like 1)
- DKFZP434A062 (uncharacterized LOC26102)
- DNAI2 (dynein axonemal intermediate chain 2)
- FBXO9 (F-box protein 9)
- INTS9 (integrator complex subunit 9)
- ITGA8 (integrin subunit alpha 8)
- JAG2 (jagged canonical Notch ligand 2)
- KAZN (kazrin, periplakin interacting protein)
- L1CAM (L1 cell adhesion molecule)
- PTPN22 (protein tyrosine phosphatase non-receptor type 22)
- RELB (RELB proto-oncogene, NF-kB subunit)
- SERPINB13 (serpin family B member 13)
- STUM (stum, mechanosensory transduction mediator homolog)
- TBC1D1 (TBC1 domain family member 1)
- TCF12 (transcription factor 12)
- UBR7 (ubiquitin protein ligase E3 component n-recognin 7)
- WASHC3 (WASH complex subunit 3)
- XK (X-linked Kx blood group antigen, Kell and VPS13A binding protein)

Down-regulated or lower (2):
- ACSBG1 (acyl-CoA synthetase bubblegum family member 1)
- TNFRSF4 (TNF receptor superfamily member 4)
